Organism: Rattus norvegicus
Source: Enrichr library TG GATES 2020
Set type: genes differentially expressed in rat or human cells and tissues after a compound
Resource: https://toxico.nibiohn.go.jp/english/

Genes (522):
Slc25a20, Abca8, Abcb1a, Map3k3, Nbn, Mipep, Adam15, Pde7a, Tom1l2, Nqo1, Coq10a, Rtp3, Gstm4, Nox4, Timm10b, Tmx4, Resp18, Bmp2k, Ahctf1, Enpp5, Ano7, LOC102549203, Mlec, Col11a1, Rhpn2,
Rex1bd, Slc28a2, Hsph1, Aldh1l2, Fasn, Chchd6, Hycc2, Pex11a, Col5a2, Sqle, Ablim3, Kxd1, Zeb2, Spin2b, Rnf144b, Onecut1, Ipo5, Rnf144a, Slc3a2, Ablim1, Zfp608, Mecr, Tyro3, Ca5a, Slc6a6,
Hibch, Miox, Ifrd1, Zscan5b, Coro2a, Foxa3, Nap1l1, Aqp3, Psma7, C1S1, Gcnt4, Il7r, Reep6, Cmtm6, Wipi1, Fbxo30, Hadhb, Cltb, Cyp4a3, Gpr68, Hivep1, Slc22a5, Ddah1, Tmem14c, Sugct,
Pnpla8, Acot3, Zmym4, LOC501038, Ugt2b, Aqp7, Tbx3, Dusp1, Prss32, B3gnt2, Tstd3, Adora2b, Ppp2r1b, Acat2, Gbe1, Abcb6, Mgst2, Helz2, Impa2, Psma1, Zfp697, Tkfc, APOO-PS, Rbp1, Inhbe,
Abcg8, Igfbp1, App, Hspb8, Ttpal, Lgsn, Slc35c2, Ifit2, Sesn2, Rchy1, Zfp207, Cpt2, Apex1, Plscr1, H1f0, Ehhadh, Slc17a1, Psmd5, Mmgt1, Adig, Bcar3, Timcc, Ifitm3, Arpp19, Psat1,
Apoa4, Nr1i3, Zdhhc2, Cyp1a1, Slc2a2, Ptprf, Pdk1, Nceh1, Rcan2, Sbspon, Ddx60, C1qc, Aco2, Cmya5, Dhrs4, Oxsm, Clec4f, Acaa2, Epb41l1, Gmfb, Slco1a6, Calr3, Abhd15, Tgm1, Acsm2,
Gulo, Cd14, Ech1, Psmd4, Nectin3, Gabarapl1, Ubn2, Hdhd2, Tcf19, Thrsp, Nucb2, Decr1, Acad11, Xbp1, Aldh1a1, Crat, Dmgdh, Creg1, Fabp5, Adh1c, Lipc, Bcl6b, Agtrap, Zwint, Lmo7,
Spmip11, Fam117b, Cyb5b, Ten1, Mgp, Icoslg, Cyp26a1, Ephb6, Rtn4, R3hdm2, Mgam, Dnmt3a, Cyp2t1, Wwc3, Mtmr7, Aldh1b1, Syt10, Vps33a, Qrsl1, Dusp6, Rdh5, Vgll4, LOC100912093, Errfi1, Ammecr1l,
Bhlhe40, Acot2, Cyp1a2, Abcc6, Wfdc3, TIC1, Por, Insig2, Stt3a, Nt5e, Tmem260, Slfn3, B2m, Sh3yl1, Glyatl2, Nrep, St6galnac4, Dact2, Immt, Cyp4a1, Tsc22d1, Rbm5, Hsd17b2, Epcam, Pdgfrb,
Ppp1r3b, Prmt2ip, Fgl2, Ltbp4, Aig1, Fabp7, Idi1, Snx10, Cd5l, Tfb2m, Pter, Ap1s2, Rsrp1, Slc7a7, Adh4, Dab1, Mgat4b, Sds, Setd4, Psmd14, Akr7a3, Mcrip2, Aen, Pklr, Trim24,
Acyp2, Acp1, Mnd1, Acat1, Gsta3, Slc2a5, Dio1, Ddc, Kng2, Aco1, Onecut2, Eef1akmt2, Fastkd5, Acot1, C2h1orf162, Pdcl3, Lgals8, Crem, Ak4, Abhd4, Vnn1, Selenow, Hdc, Ist1, Prlr,
Cct6a, Abhd2, Me1, Tfrc, Nr1d2, Lama3, Pnisr, Ctse, LOC684841, Mef2c, Vsig10, Slc26a1, Stk24, Hsdl2, Ephx1, Lurap1l, Dph5, Gstt3, Csrp1, Ccl6, Ier2, Crybg2, Caprin1, Yars2, Ednrb,
Mrpl50, Birc2, Fcna, Cyp17a1, Adgrg2, Lactb2, Socs2, Prmt7, Hyls1, Slc48a1, Slc22a8, Cidea, Acot4, Asns, Rab30, Ppcs, Celf4, Hadha, Abcc8, Stac3, Hsd17b6, Ugt2b34, Ugt2b34l1, Hmgcs1, Acot7,
Slc7a5, Tle3, Oaf, Ccnl2, Kcnj15, Nploc4, Foxh1, Hsd17b7, Adgrv1, Vps37b, Cystm1, Gramd2b, Gclc, Grin2c, Mvd, Elovl6, Zdhhc23, Inhba, Akap5, Shb, Gnat3, Gnai3, Txnrd1, Pi4k2b, Gclm,
Uggt1, Wsb1, Gnmt, Hao2, Nr3c1, Slc37a4, Slc17a4, Klf2, Mgll, Crot, Ndufaf4, Spsb4, Csgalnact1, Mid1ip1, Serpine2, Zfp788, Slc35e3, Lin7a, Hmox1, Laptm4b, LOC100912041, Pdgfra, Phlda3, Lgmn, Ppm1k,
Slco1a4, Rt1-ec2, Anxa7, Fkbp5, Mlycd, Slc43a1, Eml4, Akap8l, Dhdds, Cyp51, Trim37, Crls1, Erp44, Tmsb4x, Sik2, Gpld1, Kiaa0040, Chka, Aff1, Spry1, Slc20a2, Lrp5, Trak1, Sh3bgrl2, Fdft1,
Aldh1a7, C11h21orf91, Fga, Cd163, Bmp8a, TRIM34B, Msmo1, Bcl6, Mrps18b, Bcl2l11, Adam22, Atxn1l, LOC102553917, Lox, Lyrm2, Acot8, Mafb, Crym, Usp14, Hjv, Ppp1r14a, Afmid, Metap1d, Eif4ebp3, Nsun4,
Cyp2d4, Catsper2, Wtap, Neu2, Prodh1, Slc46a1, Adh7, Zfp68, Dhrs1, Suclg1, Scd, Asb13, Comtd1, Rbm39, Tomm5, Fmo3, Slc25a25, Nsfl1c, Timm21, Poteml2, St8sia1, Got1, Clmb, Ugt2b1, AKR7A5,
Papss2, Tmem123, Ypel3, Obp3, Mapkapk2, Gsr, Enc1, Apbb3, Vwa8, Cyfip2, Atp2b2, Gpx2, Sdr42e1, Rhof, Psmd12, Hexim1, Gcdh, Lrp3, Abcc4, St3gal1, Zfp189, Acmsd, Cyp2j4, Tubb4b, Fdx2,
Lilra5, Mrps2, Mrpl49, RT1-S3, Asl, Pdlim2, Atp6v1g1, Igfbp3, Nifk, AMD2, Chrna2, Rnaseh2b, LOC134484068, Rexo2, Manba, Mmp2, Nt5dc1, Prelid2, Decr2, Abcc3, Slc29a1, Eci2, Adss1, Cryl1, Pld1,
Eci1, Gas6, Rgs3, Nol3, LOC100910558, Ptprm, Ugdh, Nfe2l1, Sqstm1, Slc13a4, Extl1, Slc25a48, Fbxo46, Psma4, Rcan1, Ints6, Htatip2, Bbs2, Pilra, Bdh2, Sult2a6, Hyal3

Gene set: 14d TBF
